Organism: Homo sapiens
Source: Harmonizome dataset LINCS L1000 CMAP Signatures of Differentially Expressed Genes for Small Molecules
Set type: small molecule perturbation
Association: gene-small molecule associations by differential expression of gene following small molecule perturbation
Measurement: gene expression by L1000 assay

Increased expression (13):
- AKR1C1 (aldo-keto reductase family 1 member C1)
- HSP90B1 (heat shock protein 90 beta family member 1)
- AKR1C2 (aldo-keto reductase family 1 member C2)
- ENO2 (enolase 2)
- CREG1 (cellular repressor of E1A stimulated genes 1)
- NEFH (neurofilament heavy chain)
- HMOX1 (heme oxygenase 1)
- SULT1A1 (sulfotransferase family 1A member 1)
- PROS1 (protein S)
- FCGBP (Fc gamma binding protein)
- SULT1C2 (sulfotransferase family 1C member 2)
- NDRG1 (N-myc downstream regulated 1)
- MET (MET proto-oncogene, receptor tyrosine kinase)

Decreased expression (9):
- 1060P11.3
- AREG (amphiregulin)
- CHIC2 (cysteine rich hydrophobic domain 2)
- CXCL8 (C-X-C motif chemokine ligand 8)
- MT1E (metallothionein 1E)
- PHLDA1 (pleckstrin homology like domain family A member 1)
- PLPP2 (phospholipid phosphatase 2)
- RGS2 (regulator of G protein signaling 2)
- SPRY2 (sprouty RTK signaling antagonist 2)

Gene set: BRD-K42805893_HG-14-8-02_A549_24_h_3.33_um
